Organism: Homo sapiens
Source: Enrichr library LINCS L1000 Chem Pert
Set type: genes differentially expressed after treatment with a drug or compound
Resource: https://clue.io/

Up-regulated or higher (79):
- FOXC2 (forkhead box C2)
- CD40 (CD40 molecule)
- ZNF787 (zinc finger protein 787)
- MBNL2 (muscleblind like splicing regulator 2)
- IFT81 (intraflagellar transport 81)
- ABCA6 (ATP binding cassette subfamily A member 6)
- ATF2 (activating transcription factor 2)
- HEG1 (heart development protein with EGF like domains 1)
- C1orf54 (chromosome 1 open reading frame 54)
- DHRS12 (dehydrogenase/reductase 12)
- WSB1 (WD repeat and SOCS box containing 1)
- NPR1 (natriuretic peptide receptor 1)
- GNL3L (G protein nucleolar 3 like)
- GTF3C1 (general transcription factor IIIC subunit 1)
- GAPDH (glyceraldehyde-3-phosphate dehydrogenase)
- NOX4 (NADPH oxidase 4)
- ASCL1 (achaete-scute family bHLH transcription factor 1)
- BIRC5 (baculoviral IAP repeat containing 5)
- ARMH3 (armadillo like helical domain containing 3)
- ATRAID (all-trans retinoic acid induced differentiation factor)
- CDC40 (cell division cycle 40)
- COL6A3 (collagen type VI alpha 3 chain)
- ITGB2 (integrin subunit beta 2)
- ZYX (zyxin)
- EPHA7 (EPH receptor A7)
- CEP68 (centrosomal protein 68)
- ETV2 (ETS variant transcription factor 2)
- MIA2 (MIA SH3 domain ER export factor 2)
- HERC5 (HECT and RLD domain containing E3 ubiquitin protein ligase 5)
- APOBR (apolipoprotein B receptor)
- ARHGAP19 (Rho GTPase activating protein 19)
- EPAS1 (endothelial PAS domain protein 1)
- EFCAB11 (EF-hand calcium binding domain 11)
- ASMTL (acetylserotonin O-methyltransferase like)
- CTDSP2 (CTD small phosphatase 2)
- EEF1D (eukaryotic translation elongation factor 1 delta)
- HTR5A (5-hydroxytryptamine receptor 5A)
- CFLAR (CASP8 and FADD like apoptosis regulator)
- EPRS1 (glutamyl-prolyl-tRNA synthetase 1)
- ENSA (endosulfine alpha)
- SLC25A46 (solute carrier family 25 member 46)
- CBLL1 (Cbl proto-oncogene like 1)
- CLU (clusterin)
- ZNHIT2 (zinc finger HIT-type containing 2)
- SFN (stratifin)
- IFT122 (intraflagellar transport 122)
- DPEP1 (dipeptidase 1)
- IGFBP6 (insulin like growth factor binding protein 6)
- ZNF783 (zinc finger protein 783)
- ATN1 (atrophin 1)
- LSM14A (LSM14A mRNA processing body assembly factor)
- LMO4 (LIM domain only 4)
- ABCA5 (ATP binding cassette subfamily A member 5)
- CYP2A7P1 (cytochrome P450 family 2 subfamily A member 7 pseudogene 1)
- DNAJC22 (DnaJ heat shock protein family (Hsp40) member C22)
- HRH3 (histamine receptor H3)
- ITGA2B (integrin subunit alpha 2b)
- ZNF862 (zinc finger protein 862)
- DPY19L4 (dpy-19 like 4)
- COLQ (collagen like tail subunit of asymmetric acetylcholinesterase)
- ZNHIT3 (zinc finger HIT-type containing 3)
- ZSCAN12 (zinc finger and SCAN domain containing 12)
- COPS3 (COP9 signalosome subunit 3)
- AOX1 (aldehyde oxidase 1)
- ZNF79 (zinc finger protein 79)
- HCCS (holocytochrome c synthase)
- ELK1 (ETS transcription factor ELK1)
- DCAF7 (DDB1 and CUL4 associated factor 7)
- GTF3C5 (general transcription factor IIIC subunit 5)
- CA3 (carbonic anhydrase 3)
- PPP6R1 (protein phosphatase 6 regulatory subunit 1)
- DDB2 (damage specific DNA binding protein 2)
- ADAP2 (ArfGAP with dual PH domains 2)
- RSU1 (Ras suppressor protein 1)
- FBXO11 (F-box protein 11)
- ZNHIT6 (zinc finger HIT-type containing 6)
- CASP6 (caspase 6)
- NPRL3 (NPR3 like, GATOR1 complex subunit)
- PPP2R3C (protein phosphatase 2 regulatory subunit B''gamma)

Down-regulated or lower (144):
ABCD3, ACTB, ADAM5, ADCY1, ADCY2, ADGRE3, ADRA1A, AGRN, AKAP13, AKTIP, ALOX12, ALOX12B, AMBRA1, AMH, ANKHD1, ANKLE2, ANKRD12, ANXA3, ARHGAP26, ARHGEF40, ARL1, ARMC8, ARSB, ASB1, ASNS,
ASRGL1, ASTN1, ATP5MJ, ATP6AP2, ATP6V1D, AURKA, BACH1, BCKDHB, BTD, BTN3A1, BZW1, CACNA1I, CALR, CASKIN2, CASP2, CASP3, CCL27, CCND3, CD1E, CD47, CD7, CD84, CD86, CDC16, CDH18,
CDKL5, CES3, CETP, CHRNA4, CLTC, CLTCL1, CNIH1, DAXX, DCAKD, DEGS1, DLX4, DUSP3, DUSP4, DYNLL1, DYRK1B, E2F4, EBF2, EED, EMP3, EPOR, EPS8, ERAL1, ERI2, ESR1, ESRRA,
FAM215A, FCMR, FERMT2, FGFR2, FGFR3, FKBP6, FLAD1, FOLH1, FRAT1, FXYD3, GABRG2, GAST, GDF2, GFI1B, GK, GMIP, GNAS, GNB3, GPATCH3, GPM6A, GPX7, GRID2, GTPBP4, GUCY1A2, H2AC8,
H4C4, HIF1AN, HMGCS1, HPCA, IARS2, IFI44L, IKBKE, IL1B, INPP1, IPO9, JMJD6, KCNQ2, KHDC4, KIFBP, LAGE3, LDAH, LSR, MMP1, MYO1F, NPBWR2, OXCT1, PGRMC1, PIN1, PLEKHH3, PMP22,
PSME2, PTPRC, RBM15B, REEP4, RRP8, SACK1E, SATB1, SLC35F6, SMYD3, SOX11, STAT5B, TFDP1, THAP11, TIMM17B, TMA16, TOR1A, UBE3C, XK, ZC2HC1C

Gene list: CPC009 A549 24H-BRD-K38625260-10.0
